Gene set: BRD-K24515980_QL-XI-92_MCF7_24_h_10_um
Species: Homo sapiens
Database: Harmonizome dataset LINCS L1000 CMAP Signatures of Differentially Expressed Genes for Small Molecules
Set type: small molecule perturbation
Association: gene-small molecule associations by differential expression of gene following small molecule perturbation
Measurement: gene expression by L1000 assay

Increased expression (68):
- 1060P11.3
- AK4 (adenylate kinase 4)
- AKAP12 (A-kinase anchoring protein 12)
- AKR1B10 (aldo-keto reductase family 1 member B10)
- ALDH1A3 (aldehyde dehydrogenase 1 family member A3)
- ALDH3A1 (aldehyde dehydrogenase 3 family member A1)
- AMDHD2 (amidohydrolase domain containing 2)
- ARHGEF4 (Rho guanine nucleotide exchange factor 4)
- ASPH (aspartate beta-hydroxylase)
- ATXN1 (ataxin 1)
- BHLHE40 (basic helix-loop-helix family member e40)
- BNIP3L (BCL2 interacting protein 3 like)
- CALD1 (caldesmon 1)
- CD36 (CD36 molecule (CD36 blood group))
- CFD (complement factor D)
- CHIC2 (cysteine rich hydrophobic domain 2)
- CYP1B1 (cytochrome P450 family 1 subfamily B member 1)
- DDIT4 (DNA damage inducible transcript 4)
- DLX2 (distal-less homeobox 2)
- DUSP5 (dual specificity phosphatase 5)
- EIF5A (eukaryotic translation initiation factor 5A)
- F2RL1 (F2R like trypsin receptor 1)
- FABP4 (fatty acid binding protein 4)
- FOLR1 (folate receptor alpha)
- FOSL1 (FOS like 1, AP-1 transcription factor subunit)
- G0S2 (G0/G1 switch 2)
- GOLGA8A (golgin A8 family member A)
- HACD1 (3-hydroxyacyl-CoA dehydratase 1)
- HLA-DQA1 (major histocompatibility complex, class II, DQ alpha 1)
- HOMER1 (homer scaffold protein 1)
- HSPA1A (heat shock protein family A (Hsp70) member 1A)
- IFRD2 (interferon related developmental regulator 2)
- IGHD (immunoglobulin heavy constant delta)
- IGHM (immunoglobulin heavy constant mu)
- INAVA (innate immunity activator)
- LBP (lipopolysaccharide binding protein)
- LCN2 (lipocalin 2)
- MAP1B (microtubule associated protein 1B)
- MBNL2 (muscleblind like splicing regulator 2)
- MCOLN1 (mucolipin TRP cation channel 1)
- MGLL (monoglyceride lipase)
- MSN (moesin)
- NR3C1 (nuclear receptor subfamily 3 group C member 1)
- PDZK1IP1 (PDZK1 interacting protein 1)
- PHYH (phytanoyl-CoA 2-hydroxylase)
- PLAC8 (placenta associated 8)
- POU2AF1 (POU class 2 homeobox associating factor 1)
- RAP2A (RAP2A, member of RAS oncogene family)
- RBKS (ribokinase)
- RRAGD (Ras related GTP binding D)
- SLC16A6 (solute carrier family 16 member 6)
- SLC1A4 (solute carrier family 1 member 4)
- SMAD3 (SMAD family member 3)
- SNAI2 (snail family transcriptional repressor 2)
- SOX9 (SRY-box transcription factor 9)
- SPAG4 (sperm associated antigen 4)
- SRPX (sushi repeat containing protein X-linked)
- STAP2 (signal transducing adaptor family member 2)
- STK10 (serine/threonine kinase 10)
- TCFL5 (transcription factor like 5)
- TF (transferrin)
- TM4SF1 (transmembrane 4 L six family member 1)
- TNFRSF1A (TNF receptor superfamily member 1A)
- TNPO1 (transportin 1)
- TNS3 (tensin 3)
- TSKU (tsukushi, small leucine rich proteoglycan)
- YWHAZ (tyrosine 3-monooxygenase/tryptophan 5-monooxygenase activation protein zeta)
- ZNF91 (zinc finger protein 91)

Decreased expression (45):
ASPM, BDH1, BMP4, C1orf54, CD24, CDH1, CDKN3, CRYBG1, CSRP2, DCK, EFEMP1, FASTKD5, FGFR2, FGFR3, FIS1, GATA3, GHR, GLIPR1, GRWD1, HEBP1, ID2, IGFBP5, IPO13, KIF14, KIF20A,
MACF1, MECOM, MGP, MKI67, MMP9, NPY, PAN2, POSTN, RAD51C, RAI14, RFNG, RGCC, SPARC, SPINK1, SYT1, TACSTD2, TMT1A, TNFAIP6, WFDC2, ZNF395
